# CSE1L

Organism: Homo sapiens
Source: CM4AI KOLF21J CRISPRi Gene Perturbation Atlas, Harmonizome

Up-regulated genes (389):
A4GALT, ABCB8, ABCC10, ABCC6, ABTB1, ACAN, ACOT1, ACP1, ACSL6, ACTR3B, ADAM33, ADAMTS15, ADAMTS9, ADCYAP1R1, ADGRG6, AFAP1L2, AJUBA, AK8, ALK, AMT, ANGPT4, ANKFY1, ANKRD33, ANKRD44, ANKRD6,
ANKS4B, APOL2, ARHGAP9, ARL5C, ARSK, ART4, ASAH2B, ATG7, ATP13A5, ATP1A3, ATP2B1, ATP2B2, ATP6V1A, BCHE, BCL6, BHLHA15, BIRC3, BTLA, C11orf68, C17orf78, C1GALT1C1, C1orf87, C20orf203, C2CD4C, C4orf50,
C5AR1, CAB39L, CACNA2D1, CALB2, CAMSAP3, CARHSP1, CARMIL2, CASKIN1, CASS4, CATSPERE, CBLN1, CCDC106, CCDC194, CCDC63, CCDC71, CCDC88B, CCT6B, CDADC1, CDC42EP4, CDH23, CDNF, CFAP210, CFAP77, CHRNB3, CILP2,
CLASP2, CLEC4A, CLIC2, CLSTN3, CMSS1, CNKSR1, CNRIP1, CNTD1, COL13A1, COL27A1, COL6A3, COL8A2, COLEC11, COQ3, CPEB3, CRELD1, CROT, CRYBA4, CRYGN, CSE1L, CSNK1G2, CTSO, CYB5R2, CYP11A1, DAPL1,
DDX51, DENND1C, DGCR6L, DHPS, DNAH9, DNAJC27, DOK1, DOK6, DOK7, DPH3, DPYSL3, DSCAM, DYDC2, EFCC1, EGLN2, EMP1, ENTPD6, EPN3, ESYT3, F3, F8, FA2H, FAM171A2, FAM43A, FAM78A,
FAM86B1, FAM89A, FAS, FASTKD3, FAT2, FBXL16, FCRL5, FIGNL2, FOXRED2, FREY1, FUT4, FZR1, GABBR2, GABRB2, GALNTL5, GALNTL6, GAS1, GDF15, GLS2, GOLGA6C, GP6, GPLD1, GPR18, GPR3, GPRC5C,
GRIA1, GSTT2B, H1-1, H2BC8, H4C2, HAAO, HBQ1, HCFC2, HCRT, HSD17B8, HTR1D, ICAM1, IER2, INO80B, INSL6, IRF2BP1, ISM1, JPH2, KCNA7, KCNAB3, KCNH5, KCNJ3, KCNK7, KCNN1, KCNRG,
KCNV2, KCP, KCTD19, KDM3B, KDM6B, KIAA1217, KIFC2, L1CAM, LDHC, LHFPL1, LMF1, LMLN, LOC122539214, LONRF2, LRAT, LRRC46, LRRC75B, LYG1, LYPD1, LYPD3, MANEAL, MARVELD1, MBNL2, MBOAT7, MCPH1,
MED11, MELK, MESP2, MITF, MIX23, MOB3A, MORN3, MPZ, MRPL22, MT2A, MUC12, MUC19, MXRA8, MYBPHL, MYCBPAP, MYO18B, NANP, NARF, NDUFS5, NECTIN4, NEGR1, NHSL3, NKD1, NLRC3, NMI,
NOVA2, NPAS1, NR4A2, NRL, NUAK2, ODAD4, OPTC, OR2A5, OR4D1, OSCAR, OVCH2, P3H4, PALS1, PARP3, PCDHA12, PCYOX1L, PHETA1, PHYHD1, PLAC8, PLD2, PLEKHD1, POLR1H, POLR3C, POLRMT, PPOX,
PRIMA1, PRSS35, PRSS50, PTGDS, PTGFR, PTGR3, QPCTL, RAB6B, RAC2, RASGRF1, RBM20, RBM34, RBM43, RBP7, RCSD1, RETREG1, RHAG, RHOBTB2, RIPOR2, RMDN2, RNF10, RNF145, ROBO3, RRP7A, RUNDC3B,
RUNX3, RUVBL1, SCART1, SCN1A, SCP2, SCPEP1, SEC61G, SEMA4G, SEPTIN6, SERF1B, SFRP1, SFRP5, SH2D4A, SH3BP2, SHROOM4, SIT1, SLC16A13, SLC18A2, SLC1A4, SLC25A18, SLC25A34, SLC26A7, SLC29A4, SLC47A1, SLC52A3,
SLC7A1, SLCO1C1, SMTNL2, SNAP29, SNX4, SOST, SOX6, SPDYE21, SPI1, SRC, SRGAP3, ST8SIA3, STAG3, STK36, STX1B, STXBP2, SWAP70, SYNDIG1L, SYT3, TAC4, TAF9, TBC1D30, TCIRG1, TEX15, TGFB3,
TIMMDC1, TLE1, TMC4, TMEM151A, TMEM160, TMEM170B, TMEM217, TMEM253, TMEM272, TMEM37, TMEM45A, TMEM68, TMEM74B, TMSB10, TMUB2, TNC, TNFRSF10C, TNFRSF18, TNFRSF1B, TRHDE, TRIM16, TRIM26, TRMT61A, TRPV1, TSPAN11,
TSPAN31, TSPEAR, TTC39A, TTC6, TUBB4A, TUFT1, TXNDC15, UBE4B, UMAD1, UNC13D, USP35, VAMP1, VDR, VLDLR, VPS16, WDR49, WDR81, WDR91, WDR93, WWC3, ZBTB16, ZBTB49, ZBTB7B, ZCCHC8, ZFHX2,
ZFP69, ZMYND8, ZNF160, ZNF2, ZNF219, ZNF267, ZNF365, ZNF48, ZNF487, ZNF79, ZNF84, ZNF879, ZNF91, ZSCAN9
